Gene set: AD-41-WB70_1uM
Species: Homo sapiens
Database: Harmonizome dataset NIBR DRUG-seq U2OS MoA Box Gene Expression Profiles
Description: Dose=1uM, {5-[2-(2,6-Dichloro-phenyl)-3H-benzoimidazol-5-yl]-[1,3,4]oxadiazol-2-yl}-(6-methyl-pyridin-3-yl)-amine, Diacylglycerol Acyltransferase type 1 (DGAT-1) Inhibitors targeting DGAT1 (Novartis, 25235948)
Link: https://pubchem.ncbi.nlm.nih.gov/compound/25235948
Set type: drug perturbation
Association: gene-drug perturbation associations by differential expression of gene following drug perturbation
Measurement: gene expression by RNA-seq

Increased expression (99):
RPL37 RPS15 RPS27 FAU RPL38 RPLP1 C19orf33 RPS29 ROMO1 UBC COX5B COX6B1 MT1E MVP NDUFA9 SCAND1 RPL18 RPLP2 NDUFA3 RPS10 SSR4 POLR2L CISD3 NAA38 RPL35A
RPS19 RPL35 RPL37A TKTL1 S100A6 NDUFA11 PFDN5 TMEM258 NDUFA13 LGALS1 VPS28 TMEM256 NDUFB9 MZT2B RPL36 NDUFC2 UQCR10 RPL28 TMSB10 TMEM109 MYL12B RPL18A SNRPB2 PSMC3 RPL31
RPS17 UBA52 RPS21 FES BLVRB UQCR11 COX6A1 NDUFB7 NDUFB11 RPS3 RPS5 HSD17B10 SNRPD2 PHPT1 TIMM10 UQCRC1 TMEM9 NSMCE1 UQCRQ PSMB6 ATOX1 LAMTOR4 YIF1B NME1 CCNI
MYL2 NDUFB10 UBB TIMM17B RBP1 YIF1A DEF8 SMDT1 MEGF10 RPS9 LSM7 PRDX5 CRYAB GUK1 BLOC1S1 RPL13A RPL19 GADD45GIP1 PAGE2B UQCC3 A1BG LAGE3 UBL5 ANAPC11

Decreased expression (49):
RPL11, NFKBIA, LRRC37B, RXYLT1, RBPJ, UBAP2, TARDBP, MYL6, FHL2, CMTM3, FNBP4, CCN2, COL1A1, CALR, WTAP, MAGEA4, ALDH9A1, PMEPA1, KPNB1, CPA4, MCM3, RAB8A, GPT2, SAV1, LRRFIP1,
TOR1B, SPG21, INTS4, NDN, NOMO2, FLII, MAGED1, CKAP4, PDIA6, YBX1, AFG3L2, POLR3A, DYRK3, DCAF7, PPM1G, SBDS, HRNR, LIN9, HNRNPAB, TMEM87A, UBA2, IFNGR1, CNBP, EFCAB14
